Organism: Rattus norvegicus
Source: Enrichr library DrugMatrix
Set type: genes differentially expressed in rat or human cells and tissues after a compound
Resource: https://ntp.niehs.nih.gov/drugmatrix/

Up-regulated or higher (317):
Aadac, Abcb6, Abcc2, Abcc3, Acaa1b, Acadl, Acads, Acsl1, Acsl4, Acsm2, Acy1, Adh1c, Adh4, Adi1, Afg3l2, Auh, Agpat2, Ak3, Akr1a1, Akr1b15, Akr1c14, Akr1d1, Akr7a3, Anapc5, Aox1,
Apoa1, Arf5, Atf3, Atp5f1c, Atp5f1d, Atp5mc1, Atp5mc2, Atp5pb, Atp5po, Atp6v1f, Bcap31, Bkgd, Bola3, Bri3, Bsg, Btf3, C18h18orf32, C1qbp, C4bpa, Cavin3, Ccs, Cebpa, Ces1c, Ces1e, CES5,
Chchd3, Churc1, Cidea, Cldn3, Clpp, Cmbl, Cmc1, Cmpk1, Comt, Copa, Copb2, Cope, Copz1, Copz2, Cox5a, Cpn1, Cpt2, Creg1, Crot, Cstb, Cth, Ctsc, Ctsd, Cyb5a, Cycs,
Cyp2c22, Cyp2c6, Cyp2e1, Cyp3a18, Cyp3a23-3a1, Ddc, Decr1, Dhdds, Dlat, Dnajc3, Uox, Dstn, Dus1l, Ebp, Ebpl, Eci3, Eef2, Eif2s1, Emc3, Enc1, Epcam, Ephx1, Esd, Fabp1, Fads1,
Fah, Fh, Fkbp11, Fkbp1a, Fmo5, Ftcd, Gabarap, Gadd45a, Gamt, Gclc, Gclm, Gda, Gdi2, Glyatl2, Gnpnat1, Grpel1, Gsr, Gsta2, Gstm1, Gsta3, Gstp1, Gstt1, Gstt3, Guk1, Haao, Hadhb,
Herpud1, Higd2a, Hmgcr, Hmox1, Hnrnpk, Hoga1, Hpn, Hprt1, Hsd17b2, Hspb8, Hspe1, Hypk, Iah1, Il1rap, Immt, Isyna1, Kgd4, Lamtor1, LOC120101643, Lrp11, Lrpprc, Lurap1l, Lyplal1, Mal2, Manba,
Manf, Maob, Masp2, Mbl1, Mcrip2, Me1, Mfn2, Mgmt, Mgst1, Micos10, Mif, Mrfap1, Mrpl14, Mrpl15, Mrpl17, Mrpl18, Mrps12, Mrps23, Mrps25, Mrps33, Mst1, Mtch2, Mvk, Ncln, Ndel1,
Ndufa10l1, Ndufa5, Ndufaf8, Ndufb10, Ndufb11, Nherf1, Ninj1, Nipsnap1, Nit1, Nme2, Nme3, Npm1, Nqo1, Nr0b2, Ola1, Orm1, P4hb, Pacc1, Pawr, Pbld1, Pcca, Pdia3, Pdia4, Pdlim1, Pebp1,
Pet100, Pfdn1, Pgam1, Pgrmc1, Plin3, Pold4, Ppa1, Ppm1a, Ppp2r1b, Ppp4r3a, Prdx1, Prdx2, Prelid1, Prodh2, Psma1, Psma2, Psma4, Psma5, Psma6, Psmb3, Psmc2, Psmc4, Psme1, Psme2, Ptcd3,
Ptgr1, Rab11a, Rab5if, Rack1, Rad23b, Rbbp7, Rdh5, Reep6, Rex1bd, Rexo2, RGD1564906, RGD1565157, Rnf139, Rnf5, Rpl10, Rpl10a, Rpl12, Rps10, Rps15, Rps19, Rps20, Rpsa, S100a16, Sar1b, Sc5d,
Sccpdh, Sdf2l1, Sec11a, Sec11c, Sec23b, Selenof, Selenow, Serf2, Serp1, Serpina10, Sigmar1, Slc22a1, Slc22a18, Slc25a10, Slc25a3, Slc27a2, Slc2a2, Slc40a1, Slc48a1, Smpd1, Snx3, Sod1, Sod2, Spcs3, Srm,
Srsf5, Ssr2, Stard10, Stbd1, Stradb, Sult2a1, Swi5, Taldo1, Tbce, Tcea3, Tfrc, Thnsl2, Timcc, Timm13, Timm23, Tm4sf4, Tmed9, Tmem126a, Tmem205, Tmem223, Tmem97, Tmem9b, Tmt1a, Tpsb2, Trap1,
Trappc6a, Tsku, Tspan12, Tubb4b, Txn1, Ufsp2, Ugdh, UGT1A6, Ugt2b15, Uqcrc2, Urah, Uso1, Usp5, Vdac3, Vkorc1, Vps29

Down-regulated or lower (283):
Hspa5, Nptxr, Glod5, Atp6v1c1, Fabp7, Map2k5, Slc37a4, Ppp2r5e, Aif1, Rnps1, Serpina3c, C3, Nap1l4, Asgr1, Gnmt, Adhfe1, Gchfr, Luc7l2, Serpina3n, Fbp1, Ttn, Amfr, Acp2, Ip6k1, Tmem256,
Kynu, Isca2, Cyp1a2, Arap1, Papss2, Plpp3, Rbm39, C13h1orf115, Acadm, Prdx4, LOC685548, Slc19a2, Ccl6, Slc22a7, Osbpl9, Os9, Lrp1, Mpnd, Tlnrd1, Ankrd13c, Plac8, Mmp2, Serpind1, Hmg20b, Ibsp,
Wbp1l, Cops9, As3mt, Capn15, F10, Ppp1r3c, Cp, Pts, Psmd2, Chst10, Smad5, Hal, Serpina3m, Sds, Pmvk, Akap17a, Sparc, Agt, Aadat, Pon1, Cdh17, Pklr, Son, Nrep, Rdh16,
Acly, Secisbp2l, Cxxc5, Kctd6, Mgat3, Jchain, Hmga2, Dcxr, Sert1, Inmt, Dab2ip, Ahcy, Bcas2, Park7, Asic3, Srsf11, Bach1, Sult1e1, Prph, Tgoln2, Vegfa, Mlycd, Slc25a25, Dnpep, Acox2,
C1s, Eif5, Prodh1, Pxmp2, Tyrobp, Rarres2, Notch2, Gc, Cdc50a, Zfp36l1, Vtn, Lypla1, Ctsh, Hadh, C1qc, Vps51, Atp5mc3, Mtarc2, Adipor2, Rbp1, Tbca, Fcna, Lipc, Btg2, C9,
Fetub, Cisd1, Fasn, Ldha, Prkd3, Abcb11, Echdc2, Fmo1, Slc10a1, Larp4b, G6pc1, Apoc1, Cpb2, C1qa, Acta2, Mat1a, Ehhadh, Gckr, Dlc1, Uba2, Nrbp2, Slco2b1, Txnip, Apoa5, Psmb4,
Fgb, Uqcrh, C1qb, Hmgb1, Carhsp1, Msrb1, Cpt1a, Mrps35, Htra1, Popdc2, Pck1, Inpp5d, Cfi, Tmem176a, Nlgn2, Rnase4, Ythdf1, Rida, Xpo7, Tacr1, Cxcl12, Abhd8, Lcat, Selenop, Hao2,
Dnase1l3, Cdo1, Tln2, Pc, Spp2, Ca3, Gbe1, Atp1b1, Pon2, Apoa2, Aldh6a1, Hspa8, Flna, Alb, C4bpb, Pttg1ip, Ltbp4, Depp1, Itih3, Hsd17b6, Lypla2, Abcc6, Fth1, Hrg, RGD1565889,
Hmgb2, Azgp1, Wfdc2, Pitpnb, Cyp2c11, Pah, Cd74, Egfr, Zfand6, Xpc, Pccb, Hacl1, Med1, Pdia5, Sult1a1, Insig2, Acaa2, RT1-Da, Pgap6, Pyroxd2, Proc, Selenbp1, Pnp, Tmem150a, Rps11,
Dgat2, Gck, Rpl6, Etfb, Ypel3, Aspg, Avpr1a, HSD3B, Pemt, Apoe, Hp, Psmd4, Skap2, Slpi, LOC679725, Serping1, Sub1, Rpl32, Itih4, Atp2b1, Adora3, Eif4e, A2m, SULT1C1, Banf1,
Canx, Apcs, Ghdc, Slc25a20, Tsc22d1, Eef1b2, Dpys, Atp5f1a, Dynll1, Gk, Ppcs, Mrps5, Cyp7a1, Glul, Rpl29, Alas2, H1f0, Ldhal1, Puf60, Clpx, Fos, Tst, Gspt1, Oaf, Rpl23,
Ang, Sdc2, Pnpla2, Stac3, Mgat4b, Rnf8, Upb1, Cul3

Set: Diazepam-710 mg/kg in CMC-Rat-Liver-5d
